CPC008 A375 6H-BRD-K70693222-10.0
Homo sapiens, Enrichr library LINCS L1000 Chem Pert

Set type: genes differentially expressed after treatment with a drug or compound
Resource: https://clue.io/

Up-regulated or higher (21):
RGS5, ATP6V0E1, CAMSAP1, DHX29, ATXN7L1, CLDN7, ANKRA2, BAG4, LCP2, HSP90AA1, HDGFL3, ALDOA, PGRMC1, EDA2R, CD59, AGRN, ASMT, PKP3, CLEC1B, FAM149B1, ATP2B1

Down-regulated or lower (27):
- BRD3OS (BRD3 opposite strand)
- NR2E3 (nuclear receptor subfamily 2 group E member 3)
- POLR1HASP (POLR1H antisense, pseudogene)
- EHMT1 (euchromatic histone lysine methyltransferase 1)
- MTCL1 (microtubule crosslinking factor 1)
- ZNF84 (zinc finger protein 84)
- ITGB1BP1 (integrin subunit beta 1 binding protein 1)
- NFIB (nuclear factor I B)
- H2BC8 (H2B clustered histone 8)
- MARS1 (methionyl-tRNA synthetase 1)
- ABHD2 (abhydrolase domain containing 2, acylglycerol lipase)
- ZRSR2 (zinc finger CCCH-type, RNA binding motif and serine/arginine rich 2)
- ZNF132 (zinc finger protein 132)
- ZNRF4 (zinc and ring finger 4)
- PRKCI (protein kinase C iota)
- HUNK (hormonally up-regulated Neu-associated kinase)
- NSDHL (NAD(P) dependent 3-beta-hydroxysteroid dehydrogenase NSDHL)
- CHAC1 (ChaC glutathione specific gamma-glutamylcyclotransferase 1)
- DICER1 (dicer 1, ribonuclease III)
- ABR (ABR activator of RhoGEF and GTPase)
- NRIP3 (nuclear receptor interacting protein 3)
- ZZEF1 (zinc finger ZZ-type and EF-hand domain containing 1)
- ZNF839 (zinc finger protein 839)
- ZP2 (zona pellucida glycoprotein 2)
- ZNF93 (zinc finger protein 93)
- IL17RC (interleukin 17 receptor C)
- CCL5 (C-C motif chemokine ligand 5)
